# Goserelin (acetate)_J82

Organism: Homo sapiens
Source: Harmonizome dataset Tahoe Therapeutics Tahoe 100M Perturbation Atlas
Set type: drug perturbation
Association: gene-drug perturbation associations by differential expression of gene following drug perturbation
Measurement: gene expression by RNA-seq

Goserelin (acetate) perturbation in J82 cell line (Tahoe Therapeutics)

Increased expression (100):
SERPINE1, MT2A, PLOD2, AKAP12, HNRNPA2B1, MYH9, MT1X, HSP90AB1, UACA, HSP90AA1, ZNF841, MSN, CENPF, PPP3CA, DCBLD2, RPS6, RND3, CD44, KTN1, EIF4G2, NEDD4L, TPM3, PPP1R15A, RPS3, DST,
ETS1, NPM1, APLP2, MAP4K4, TAPBP, FLNB, SET, HSPA8, MKI67, SYNE2, PDLIM5, SMC1A, TOP2A, ANXA1, BASP1, ITGA2, BZW1, EIF3A, PALM2AKAP2, ABL2, ZFP36L1, YBX1, GOLGB1, CALM1, MYL6,
CD59, NUCKS1, PRRC2C, DNAJC5, FAM107B, RSRC2, CALD1, TMBIM6, CORO1C, TMED9, VMP1, SMC4, ELL2, B2M, HIVEP2, YBX3, SLC2A3, ERRFI1, ARL6IP1, HNRNPU, MORF4L2, EZR, FOSL1, GBE1, ITGB1,
TMA7, DDX5, ATAD2, EIF4G1, ERBIN, RPS2, KIF5B, PCBP2, BCAR3, MACF1, TLN1, BRD2, GPRC5A, HNRNPA1, EEF1G, NFE2L1, GOLGA4, SMURF2, SFPQ, SIPA1L1, LAMC1, CBX3, HMGB2, RPL14, PICALM

Decreased expression (100):
- FN1 (fibronectin 1)
- NALF1 (NALCN channel auxiliary factor 1)
- ABI3BP (ABI family member 3 binding protein)
- HLA-B (major histocompatibility complex, class I, B)
- FTL (ferritin light chain)
- GAPDH (glyceraldehyde-3-phosphate dehydrogenase)
- DLG1 (discs large MAGUK scaffold protein 1)
- UGCG (UDP-glucose ceramide glucosyltransferase)
- PLCB4 (phospholipase C beta 4)
- PHACTR1 (phosphatase and actin regulator 1)
- HSPA5 (heat shock protein family A (Hsp70) member 5)
- TRIO (trio Rho guanine nucleotide exchange factor)
- SLC12A8 (solute carrier family 12 member 8)
- CTSD (cathepsin D)
- PKM (pyruvate kinase M1/2)
- F3 (coagulation factor III, tissue factor)
- CCBE1 (collagen and calcium binding EGF domains 1)
- YWHAZ (tyrosine 3-monooxygenase/tryptophan 5-monooxygenase activation protein zeta)
- HSP90B1 (heat shock protein 90 beta family member 1)
- SEMA5A (semaphorin 5A)
- SULF1 (sulfatase 1)
- GLIS3 (GLIS family zinc finger 3)
- ZNF804A (zinc finger protein 804A)
- TPT1 (tumor protein, translationally-controlled 1)
- RPLP1 (ribosomal protein lateral stalk subunit P1)
- ADAMTS6 (ADAM metallopeptidase with thrombospondin type 1 motif 6)
- POSTN (periostin)
- GNB1 (G protein subunit beta 1)
- ARFGEF2 (ARF guanine nucleotide exchange factor 2)
- B4GALT5 (beta-1,4-galactosyltransferase 5)
- UBE2V1 (ubiquitin conjugating enzyme E2 V1)
- GNAS (GNAS complex locus)
- VDAC1 (voltage dependent anion channel 1)
- FTH1 (ferritin heavy chain 1)
- VIM (vimentin)
- TNS3 (tensin 3)
- STAU1 (staufen double-stranded RNA binding protein 1)
- CBFA2T2 (CBFA2/RUNX1 partner transcriptional co-repressor 2)
- HLA-A (major histocompatibility complex, class I, A)
- SBF2 (SET binding factor 2)
- MAP4 (microtubule associated protein 4)
- SAMD12 (sterile alpha motif domain containing 12)
- TMEM178B (transmembrane protein 178B)
- SLC25A36 (solute carrier family 25 member 36)
- RPS24 (ribosomal protein S24)
- ANKRD10 (ankyrin repeat domain 10)
- PLIN2 (perilipin 2)
- S100A6 (S100 calcium binding protein A6)
- HLA-E (major histocompatibility complex, class I, E)
- KRT7 (keratin 7)
- SQSTM1 (sequestosome 1)
- SOD2 (superoxide dismutase 2)
- NUP58 (nucleoporin 58)
- RPL7A (ribosomal protein L7a)
- DEK (DEK proto-oncogene)
- PABPC1 (poly(A) binding protein cytoplasmic 1)
- ERO1A (endoplasmic reticulum oxidoreductase 1 alpha)
- CUL4B (cullin 4B)
- FSTL1 (follistatin like 1)
- TPM1 (tropomyosin 1)
- PDIA3 (protein disulfide isomerase family A member 3)
- SIPA1L3 (signal induced proliferation associated 1 like 3)
- TRAM1 (translocation associated membrane protein 1)
- BMPR2 (bone morphogenetic protein receptor type 2)
- TGFB2 (transforming growth factor beta 2)
- SLC25A37 (solute carrier family 25 member 37)
- PIK3C2A (phosphatidylinositol-4-phosphate 3-kinase catalytic subunit type 2 alpha)
- WSB1 (WD repeat and SOCS box containing 1)
- IFITM3 (interferon induced transmembrane protein 3)
- ITCH (itchy E3 ubiquitin protein ligase)
- TMSB10 (thymosin beta 10)
- RPL27A (ribosomal protein L27a)
- COL5A2 (collagen type V alpha 2 chain)
- EXT1 (exostosin glycosyltransferase 1)
- ZBTB20 (zinc finger and BTB domain containing 20)
- LPP (LIM domain containing preferred translocation partner in lipoma)
- DPYD (dihydropyrimidine dehydrogenase)
- OSMR (oncostatin M receptor)
- LYPD6B (LY6/PLAUR domain containing 6B)
- TENM3 (teneurin transmembrane protein 3)
- RBMS3 (RNA binding motif single stranded interacting protein 3)
- ZCCHC7 (zinc finger CCHC-type containing 7)
- CCND1 (cyclin D1)
- ZNF432 (zinc finger protein 432)
- NUFIP2 (nuclear FMR1 interacting protein 2)
- TPM4 (tropomyosin 4)
- DIAPH3 (diaphanous related formin 3)
- MMP12 (matrix metallopeptidase 12)
- BCAT1 (branched chain amino acid transaminase 1)
- RPLP2 (ribosomal protein lateral stalk subunit P2)
- PDE1C (phosphodiesterase 1C)
- RHEB (Ras homolog, mTORC1 binding)
- PTMA (prothymosin alpha)
- NSD2 (nuclear receptor binding SET domain protein 2)
- IER3 (immediate early response 3)
- TKT (transketolase)
- RPS16 (ribosomal protein S16)
- AFAP1 (actin filament associated protein 1)
- PPDPF (pancreatic progenitor cell differentiation and proliferation factor)
- NF1 (neurofibromin 1)
